Organism: Homo sapiens
Source: Enrichr library LINCS L1000 Chem Pert
Set type: genes differentially expressed after treatment with a drug or compound
Resource: https://clue.io/

Up-regulated or higher (38):
- DDX60 (DExD/H-box helicase 60)
- PPP1R7 (protein phosphatase 1 regulatory subunit 7)
- CYFIP1 (cytoplasmic FMR1 interacting protein 1)
- ALDOC (aldolase, fructose-bisphosphate C)
- GYG2 (glycogenin 2)
- PODNL1 (podocan like 1)
- CEP104 (centrosomal protein 104)
- EID1 (EP300 interacting inhibitor of differentiation 1)
- ICAM2 (intercellular adhesion molecule 2)
- ASS1 (argininosuccinate synthase 1)
- EEF1A2 (eukaryotic translation elongation factor 1 alpha 2)
- PMP22 (peripheral myelin protein 22)
- CAPNS1 (calpain small subunit 1)
- EPS8 (EGFR pathway substrate 8, signaling adaptor)
- RAB11FIP2 (RAB11 family interacting protein 2)
- CYP2R1 (cytochrome P450 family 2 subfamily R member 1)
- ANKRD49 (ankyrin repeat domain 49)
- ADK (adenosine kinase)
- ATF7IP2 (activating transcription factor 7 interacting protein 2)
- GGCX (gamma-glutamyl carboxylase)
- TGM2 (transglutaminase 2)
- CTTN (cortactin)
- DPT (dermatopontin)
- NUMA1 (nuclear mitotic apparatus protein 1)
- CD3G (CD3 gamma subunit of T-cell receptor complex)
- ATXN1 (ataxin 1)
- RHOV (ras homolog family member V)
- TNK2 (tyrosine kinase non receptor 2)
- FN1 (fibronectin 1)
- GLUL (glutamate-ammonia ligase)
- FBLN2 (fibulin 2)
- CD4 (CD4 molecule)
- APBB2 (amyloid beta precursor protein binding family B member 2)
- ATP6V0C (ATPase H+ transporting V0 subunit c)
- CUL9 (cullin 9)
- ALMS1 (ALMS1 centrosome and basal body associated protein)
- CYP3A43 (cytochrome P450 family 3 subfamily A member 43)
- KLC2 (kinesin light chain 2)

Down-regulated or lower (35):
ABCE1, ABL1, APOC4, APRT, ASAP2, ASGR2, BEX4, BNC2, BRCA2, C14orf93, CCDC144A, CCL18, CCL5, CD4, CEP97, CTRB2, CYBB, EHMT1, ELAVL4, EPRS1, GNG5, IGF2R, JMJD7, KAZN, KDR,
KIF17, MISP, NOX4, NR4A3, OXSM, PLS1, PMM2, SLC27A3, USP14, ZDHHC6

Set: CPC017 PHH 24H-BRD-K23478508 (digoxin)-10.0
